Set: CPC006 MDST8 6H-fluspirilen-4.21
Species: Homo sapiens
Database: Enrichr library LINCS L1000 Chem Pert
Set type: genes differentially expressed after treatment with a drug or compound
Resource: https://clue.io/

Up-regulated or higher (89):
- PRAF2 (PRA1 domain family member 2)
- MPZL1 (myelin protein zero like 1)
- CALHM2 (calcium homeostasis modulator family member 2)
- ABHD2 (abhydrolase domain containing 2, acylglycerol lipase)
- RETSAT (retinol saturase)
- NBR1 (NBR1 autophagy cargo receptor)
- NPR2 (natriuretic peptide receptor 2)
- SNRPD3 (small nuclear ribonucleoprotein D3 polypeptide)
- TCP11L1 (t-complex 11 like 1)
- NOTCH1 (notch receptor 1)
- LOXL1 (lysyl oxidase like 1)
- LOC100170939
- ZNF839 (zinc finger protein 839)
- ATP6V0A1 (ATPase H+ transporting V0 subunit a1)
- PCMT1 (protein-L-isoaspartate (D-aspartate) O-methyltransferase)
- IKZF1 (IKAROS family zinc finger 1)
- ZRSR2 (zinc finger CCCH-type, RNA binding motif and serine/arginine rich 2)
- CMAS (cytidine monophosphate N-acetylneuraminic acid synthetase)
- MTERF3 (mitochondrial transcription termination factor 3)
- JMJD7 (jumonji domain containing 7)
- CAP2 (cyclase associated actin cytoskeleton regulatory protein 2)
- CLIP1 (CAP-Gly domain containing linker protein 1)
- PMAIP1 (phorbol-12-myristate-13-acetate-induced protein 1)
- ULK2 (unc-51 like autophagy activating kinase 2)
- LMO4 (LIM domain only 4)
- CD40 (CD40 molecule)
- RRP1B (ribosomal RNA processing 1B)
- VAMP3 (vesicle associated membrane protein 3)
- ZNRF4 (zinc and ring finger 4)
- KDM4B (lysine demethylase 4B)
- ITGB1BP1 (integrin subunit beta 1 binding protein 1)
- GRK6 (G protein-coupled receptor kinase 6)
- DSG2 (desmoglein 2)
- H2BC8 (H2B clustered histone 8)
- GYS1 (glycogen synthase 1)
- SPINK2 (serine peptidase inhibitor Kazal type 2)
- BTF3P11 (basic transcription factor 3 pseudogene 11)
- PKLR (pyruvate kinase L/R)
- MAP2K2 (mitogen-activated protein kinase kinase 2)
- RPAIN (RPA interacting protein)
- TAF11 (TATA-box binding protein associated factor 11)
- INPP5B (inositol polyphosphate-5-phosphatase B)
- AARS1 (alanyl-tRNA synthetase 1)
- HSPG2 (heparan sulfate proteoglycan 2)
- POLR1HASP (POLR1H antisense, pseudogene)
- ZNHIT1 (zinc finger HIT-type containing 1)
- TBC1D1 (TBC1 domain family member 1)
- NRG1 (neuregulin 1)
- HTR5A (5-hydroxytryptamine receptor 5A)
- MS4A12 (membrane spanning 4-domains A12)
- SEC22B (SEC22 homolog B, vesicle trafficking protein)
- RPA1 (replication protein A1)
- CEP76 (centrosomal protein 76)
- INO80B (INO80 complex subunit B)
- ZZZ3 (zinc finger ZZ-type containing 3)
- NCR3 (natural cytotoxicity triggering receptor 3)
- ZPBP (zona pellucida binding protein)
- ZZEF1 (zinc finger ZZ-type and EF-hand domain containing 1)
- GNA15 (G protein subunit alpha 15)
- ZP2 (zona pellucida glycoprotein 2)
- REEP4 (receptor accessory protein 4)
- KCNJ16 (potassium inwardly rectifying channel subfamily J member 16)
- OGFOD1 (2-oxoglutarate and iron dependent oxygenase domain containing 1)
- ZNF93 (zinc finger protein 93)
- ZNF33B (zinc finger protein 33B)
- ALPK1 (alpha kinase 1)
- NPTN (neuroplastin)
- SERPINB13 (serpin family B member 13)
- NR3C1 (nuclear receptor subfamily 3 group C member 1)
- ZNF84 (zinc finger protein 84)
- NPEPL1 (aminopeptidase like 1)
- HAB1
- MEIS3P1 (Meis homeobox 3 pseudogene 1)
- TAFAZZIN (tafazzin, phospholipid-lysophospholipid transacylase)
- RPAP1 (RNA polymerase II associated protein 1)
- MTMR7 (myotubularin related protein 7)
- FZD1 (frizzled class receptor 1)
- XK (X-linked Kx blood group antigen, Kell and VPS13A binding protein)
- RREB1 (ras responsive element binding protein 1)
- C5 (complement C5)
- CACNA1I (calcium voltage-gated channel subunit alpha1 I)
- ACOT9 (acyl-CoA thioesterase 9)
- KDM4A (lysine demethylase 4A)
- ITCH (itchy E3 ubiquitin protein ligase)
- FBLN2 (fibulin 2)
- CEP97 (centrosomal protein 97)
- BIN3-IT1 (BIN3 intronic transcript 1)
- RAP1GDS1 (Rap1 GTPase-GDP dissociation stimulator 1)
- TAPBPL (TAP binding protein like)

Down-regulated or lower (56):
ABHD2, ADCY2, APOC4, APRT, ASGR2, ASH1L, ATXN7L1, BICD2, BLOC1S1, BRCA2, BRD4, CAMK1G, CAPN9, CAPNS1, CAPRIN1, CCHCR1, CCNC, CEP83, CHD4, CHML, CLEC4M, CLPP, CNOT4, COL8A1, CRB1,
CSH1, CSPG4, CYLD, CYP3A43, DAXX, DHRS2, DHX29, DYNLL1, EID1, FMO2, GNG11, HADHB, HCG4B, HCN2, HIKESHI, IFNA2, IGFBP1, ITGB3BP, KCNJ5, KLHL21, KNG1, MAP3K4, MAPKBP1, OPLAH, RAB11FIP2,
RAP1GAP, TNFRSF21, ZNF862, ZNF91, ZSCAN18, ZSCAN2
